# Nortriptyline-63 mg/kg in Water-Rat-Heart-0.25d

Organism: Rattus norvegicus
Source: Enrichr library DrugMatrix
Set type: genes differentially expressed in rat or human cells and tissues after a compound
Resource: https://ntp.niehs.nih.gov/drugmatrix/

Up-regulated or higher (324):
Mrpl30 Babam1 Nudt4 Gja1 Rnasek Park7 Hao2 Luc7l2 Cryab Decr1 LOC120102456 Sgcb Zfx Psmb4 Rack1 Ptcd3 Lsm5 Prdx1 Ldhal1 Ndfip1 Cd36 Tspan12 Cldnd1 Tcp1 Acss2
Acyp1 Aqp7 Guk1 Pnrc1 Acads Rpl29 Dcn Pnrc2 Calm2 Amfr Sypl1 Ndufs2 Polr2f Rpl6 Popdc2 Atp5f1a Hsbp1 Kiaa1191 Txn1 Bri3 Gipc2 Rps10 Eif5b-ps1 Vdac3 Csrp3
Tmem65 Tpt1 Nfe2l2 Hadhb G0s2 Ifrd1 Cops9 Ybx3 Rnase4 Pecr Chrac1 Snrpel1 Polr2g Atp5mc2 Hadh Cd63 Tuba1b Hspe1 Plpbp Prkar1a Rangrf Arl2bp Fxyd2 Cisd1 Tbca
Rab6a Arl8b Ackr3 Akt1 Acot13 Rpl23 Urod Ppp2r1b Dynll1 Ugp2 Suclg1 Chpt1 Mrfap1 Dhdds Ubxn6 Selenow Rps8 Mpst Glul Atp5f1c Chchd3 Fos Rps6 Kdelr2 Ndufs7
Nek7 Timm10 Mlip Atp5pb Anpep Ndufb8 Ei24 Rps15 G3bp2 Dusp7 Brox Nudt7 Eef1g Atp5po Mrps15 Btg2 Cs Mrps7 Gtf2h5 Gbe1 Manf Gpx3 Ttn Ndufb10 Hrg
Maf1 Macrod1 Actr10 Nit2 Ndufaf8 Slc25a4 Cope Pacc1 Anapc5 Nrep Rpl35a Selenoh Cd48 Rac1 Gripap1 Depp1 Slc25a20 Cdc42 Cstb Ubl3 Gfm1 Col4a5 Atp5mc3 Cycs Gclc
Coq3 Eif3h Cox7b Sccpdh Pxmp4 Arl6ip5 Rps20 Rin2 Mrps16 Psmd6 Snw1 Arf4 Smim3 LOC690109 Rbis Sod1 Txndc12 Ube2b Selenbp1 Ckm Gclm Camk1 Sh3bgr Psma6 Abra
Churc1 LOC685548 Pitrm1 Pfdn5 Ppargc1a Hmgn1 Bckdhb Ndufs6 Ankrd10 Cdc42ep3 Timm21 Klf4 Fh Acaa2 Pcbp1 Mob4 Nfib Ubqln4 Ndufa3 Gabarap Mrpl18 Ndufb5 Psma5 Txnip Hspb8
Atp5mf Ibsp Scn7a Dstn Cdc50a Hsd17b10 Rpsa Ankmy2 Uqcc2 Slco2b1 Ldhb Prdx2 Tacr1 Cfap20 Uqcrh Tnfsf12 Mrpl27 Irf2bpl Psmb7 Trappc2l Snn Cav3 Rpl39 Nlgn2 Cxxc5
Sdhd Cavin1 Stard7 Tnni3 Kcna2 Rpl32 Snrnp27 Tfam Fabp4 Zfp410 Scp2 Psma2 Wsb2 Itga7 Cox18 Tnni3k Mrpl53 Schip1 Psmc1 Ppp1cb Apoo Lage3 Ptgr2 Lamtor2 Slc4a1ap
Myl3 Acta2 Glod5 RGD1564906 Me3 Inhbe Folr1 Tpd52l1 LOC494529 Dhrs7c Cr1l Ccl6 Phb2 Cidea Ankrd13c Ltap1 Alas1 Rnf7 Btbd1 Sec11c Trappc2 Dyrk2 Wdr1 Klhl41 Tppp3
RGD1561181 Tmem82 Kgd4 Hnrnpk Ppp2cb S100b Acox1 Psma4 Sub1 Uqcrc2 Nnt Clpx Ccdc141 St3gal6 Mdh2 Nme2 Casq2 Echs1 Mrpl4 Tmed9 Zfp36l1 Rps19 Pdcd6ip Dusp2 Cpt1b
Tspan3 Esd Akr1b1 Ctbp1 Washc3 Fahd2a Fam162a Eif4e Rbm39 Ndufb7 Mgp Grpel1 Ephx2 Plaat3 Tcp11l2 Tgoln2 Rras2 Ndufv2 Lrpprc Anapc2 Cpt2 Aldh6a1 Rnpep Mrpl32

Down-regulated or lower (275):
Abcf2, Abhd8, Abi1, Acadl, Acadm, Acadvl, Acta1, Actn2, Adam15, Adamtsl4, Adgre5, Adnp, Adprhl1, Adra1b, Adra2b, Ahdc1, Aifm1, Ak3, Akr1a1, Alpk3, Ankrd9, Anp32e, Anxa5, Aoc3, Apobec1,
Araf, Arap1, Arhgap21, Arid2, Arl1, Asic3, Atp1b1, Baat, Banf1, Bckdk, Bhlhe41, Bsg, Bzw2, C1qbp, Canx, Capn15, Cavin2, Cavin3, Ccdc47, Ccng1, Ccr5, Cd74, Cdc5l, Chd4, Clic2,
Clic5, Coa5, Col4a1, Col6a3, Coq10a, Coq7, Cox10, Cox14, Cox6a2, Cpd, Cspg4, Ctdsp1, Ctsd, Cul3, Dab2ip, Ddit4l, Ddx1, Dennd4b, Dlc1, Dnajc3, Dnpep, Dock9, Dsp, Dus1l, Ehd2,
Ehd4, Eif2s1, Eif3g, Eln, Emc2, Ets1, Fam111a, Fam120a, Fbxw11, Fgl2, Fhl1, Fhl2, Flna, Foxa3, Fth1, Gatad2b, Gda, Gdi2, Glra3, Gnb1, Golga4, Gpc1, Grn, Gsta2, Gypc,
Hipk1, Hipk2, Hk1, Hprt1, Hrc, Hspa4, Hspa8, Hspb6, Htra1, Id1, Id3, Igfbp5, Inha, Isg20l1, Itgb1bp2, Itm2c, Jup, Kansl2, Kat2b, Katnbl1, Khk, Klf9, Kmt2b, Kmt5c, Lamb2,
Lamp1, Lamtor1, Ldha, Lix1l, Lmod2, LOC100125365, Lrp1, Lrrfip2, Ltbp4, Lzts2, Map2k1, Map2k5, Mbd3, Mgat3, Mmp2, Mmrn2, Mpc1, Mrps25, Mrps5, Myadm, Mybpc3, Myh9, Mylk3, Mypn, Napg,
Ncln, Ncoa3, Ndufa10l1, Nedd4, Ngdn, Nipsnap1, Nudt3, Obscn, Pabir1, Pacsin2, Papss1, Pcbp4, Pcca, Pcmtd2, Pcsk6, Pcsk7, Pde4dip, Pdia4, Pdk4, Pdlim3, Penk, Phldb1, Pkd2, Pkig, Pkp2,
Plcd1, Plec, Plpp3, Plxnb1, Plxnd1, Pmvk, Podxl, Ppm1f, Ppp1r18, Prc1, Prph, Psma1, Psmc4, Psmd11, Psmd13, Psmd2, Psmd4, Psme1, Psme4, Ptgis, Ptp4a3, Pts, Rab3a, Rai14, Ranbp9,
Rapgef5, Rapsn, Rarres2, Rasl10b, Rere, Retsat, Rexo2, Rhot1, Rmnd5a, Rnf10, Rpl10, Rpl12, Rps11, Rrad, RT1-Da, Rtn2, Sars1, Scoc, Sdcbp, Sdhb, Selenop, Septin2, Serp1, Serpini2, Sert1,
Sf3b2, Shmt2, Sirt5, Slc12a7, Slc16a1, Slc25a3, Slc4a3, Slc6a8, Smad5, Sms, Sox18, Sparc, Sparcl1, Sptbn1, Src, Srrm2, Srsf5, Stat3, Dst, Tcea3, Tle5, Tln2, Tmem126a, Tmem212, Tmem256,
Tmem38a, Tmem50b, Tnfrsf12a, Tns1, Tpm1, Tpm4, Trak2, Trappc10, Trim63, Trim72, Triobp, Trnt1, Tsc22d1, Tubb4b, Tubb5, Ucp2, Usf2, Usp2, Vps29, Wbp2, Wipf3, Ywhag, Ywhah, Zeb1, Zfand6
